latamoxef-4648
Homo sapiens, Harmonizome dataset CMAP Signatures of Differentially Expressed Genes for Small Molecules

Set type: small molecule perturbation
Association: gene-small molecule associations by differential expression of gene following small molecule perturbation
Measurement: gene expression by microarray

Increased expression (98):
- RCVRN (recoverin)
- SCUBE3 (signal peptide, CUB domain and EGF like domain containing 3)
- RPS4Y1 (ribosomal protein S4 Y-linked 1)
- BMPR1B (bone morphogenetic protein receptor type 1B)
- TTC12 (tetratricopeptide repeat domain 12)
- EDN3 (endothelin 3)
- SLC8A2 (solute carrier family 8 member A2)
- ADGB (androglobin)
- RAPGEF5 (Rap guanine nucleotide exchange factor 5)
- REPS1 (RALBP1 associated Eps domain containing 1)
- TMPRSS4 (transmembrane serine protease 4)
- RUNX1T1 (RUNX1 partner transcriptional co-repressor 1)
- ESR1 (estrogen receptor 1)
- CD79B (CD79b molecule)
- ISG20L2 (interferon stimulated exonuclease gene 20 like 2)
- SIGLEC8 (sialic acid binding Ig like lectin 8)
- RALYL (RALY RNA binding protein like)
- EGFL7 (EGF like domain multiple 7)
- RGR (retinal G protein coupled receptor)
- RPL23AP32 (ribosomal protein L23a pseudogene 32)
- NIPAL3 (NIPA like domain containing 3)
- GNL3LP1 (G protein nucleolar 3 like pseudogene 1)
- CSDC2 (cold shock domain containing C2)
- LSAMP (limbic system associated membrane protein)
- EML2 (EMAP like 2)
- CCL21 (C-C motif chemokine ligand 21)
- KCNA6 (potassium voltage-gated channel subfamily A member 6)
- PCDHB3 (protocadherin beta 3)
- IL5RA (interleukin 5 receptor subunit alpha)
- KIAA0040 (KIAA0040)
- CEBPE (CCAAT enhancer binding protein epsilon)
- ADGRB2 (adhesion G protein-coupled receptor B2)
- B3GALT2 (beta-1,3-galactosyltransferase 2)
- TNKS (tankyrase)
- CDKN1C (cyclin dependent kinase inhibitor 1C)
- GPR135 (G protein-coupled receptor 135)
- ACVR1B (activin A receptor type 1B)
- ADAMTS8 (ADAM metallopeptidase with thrombospondin type 1 motif 8)
- TIMELESS (timeless circadian regulator)
- ENPEP (glutamyl aminopeptidase)
- CHRNA3 (cholinergic receptor nicotinic alpha 3 subunit)
- ACRV1 (acrosomal vesicle protein 1)
- MYH7 (myosin heavy chain 7)
- GSTA1 (glutathione S-transferase alpha 1)
- H1-3 (H1.3 linker histone, cluster member)
- CHRNA6 (cholinergic receptor nicotinic alpha 6 subunit)
- PYY (peptide YY)
- COX6A2 (cytochrome c oxidase subunit 6A2)
- DOCK3 (dedicator of cytokinesis 3)
- SERPINB3 (serpin family B member 3)
- CABP1 (calcium binding protein 1)
- FOLH1 (folate hydrolase 1)
- NIPAL2 (NIPA like domain containing 2)
- LST1 (leukocyte specific transcript 1)
- CXCR2 (C-X-C motif chemokine receptor 2)
- ZNF223 (zinc finger protein 223)
- LRRN2 (leucine rich repeat neuronal 2)
- TYMP (thymidine phosphorylase)
- HNRNPH1 (heterogeneous nuclear ribonucleoprotein H1)
- TRO (trophinin)
- CSF1 (colony stimulating factor 1)
- MTSS2 (MTSS I-BAR domain containing 2)
- RASGRP2 (RAS guanyl releasing protein 2)
- FUT6 (fucosyltransferase 6)
- SLC26A3 (solute carrier family 26 member 3)
- GAS1 (growth arrest specific 1)
- HTR1F (5-hydroxytryptamine receptor 1F)
- KCNH1 (potassium voltage-gated channel subfamily H member 1)
- CNPY4 (canopy FGF signaling regulator 4)
- CYP4F8 (cytochrome P450 family 4 subfamily F member 8)
- FGB (fibrinogen beta chain)
- DAPK2 (death associated protein kinase 2)
- MILR1 (mast cell immunoglobulin like receptor 1)
- ING2 (inhibitor of growth family member 2)
- SPACA9 (sperm acrosome associated 9)
- POU5F1B (POU class 5 homeobox 1B)
- KALRN (kalirin RhoGEF kinase)
- FGF1 (fibroblast growth factor 1)
- DSC1 (desmocollin 1)
- ARAP1 (ArfGAP with RhoGAP domain, ankyrin repeat and PH domain 1)
- CRYGD (crystallin gamma D)
- KIF1A (kinesin family member 1A)
- NFKBIB (NFKB inhibitor beta)
- ST8SIA4 (ST8 alpha-N-acetyl-neuraminide alpha-2,8-sialyltransferase 4)
- IGLV3-19 (immunoglobulin lambda variable 3-19)
- TNFSF10 (TNF superfamily member 10)
- BRF1 (BRF1 general transcription factor IIIB subunit)
- FCGR2C (Fc gamma receptor IIc (gene/pseudogene))
- ADAM11 (ADAM metallopeptidase domain 11)
- ENG (endoglin)
- SPTBN5 (spectrin beta, non-erythrocytic 5)
- TSHR (thyroid stimulating hormone receptor)
- PDE4DIP (phosphodiesterase 4D interacting protein)
- ZNF280B (zinc finger protein 280B)
- HPR (haptoglobin-related protein)
- BCAT2 (branched chain amino acid transaminase 2)
- MGAT3 (beta-1,4-mannosyl-glycoprotein 4-beta-N-acetylglucosaminyltransferase)
- BLTP1 (bridge-like lipid transfer protein family member 1)

Decreased expression (100):
CGREF1, PLCD1, DDX31, FZD3, LRP5L, STAG3L4, ALPK1, JMJD4, CCS, PALMD, MEIS3P1, ADCY6, BIRC3, HLX, HOXA1, C1orf105, TRIM16, ZNF611, CRELD1, LIG4, TBL1XR1, INCENP, HSD17B14, NMNAT2, MANBA,
PAX9, BAG4, SARS2, ZNF711, KCTD20, SGPP1, LIG3, CATSPERZ, DIXDC1, EML4, IPO8, GAREM1, NXPH4, IL11RA, CASD1, MAN2C1, TAGLN3, CLCN5, MAMLD1, KMT5A, PDK1, ABHD18, MFGE8, B4GALT2, GLCE,
CHST10, DENND4A, PGCKA1, RABEP1, MRM1, METTL25B, NOL12, PLCG2, TRIM21, MVP, IPPK, CTDP1, JCAD, ZNF358, POLR1F, KLF7, ABCA11P, CBX4, HP1BP3, ERMAP, ZNF280D, ARL14, SND1-IT1, BCKDHA, CIRSR,
SCGB2A2, ATF7IP2, IL17RA, FANCF, SNIP1, TRAPPC13, ZNF232, KLF3, RRAGB, RPP25, TMBIM1, TEDC2, ANKFY1, GDAP1, MAP3K2, TMEM121, HMOX1, MBTD1, TMEM183A, OSMR, WDR76, OPLAH, DHX35, SETD6, RHOBTB2
